Organism: Homo sapiens
Source: Enrichr library L1000 Kinase and GPCR Perturbations
Set type: genes differentially expressed after knockdown, knockout, mutation or overexpression of the named gene
Resource: https://clue.io/

Up-regulated or higher (300):
SCN1A, GPR173, CEMP1, SETD2, SLC7A4, MIR622, MAGEA10, TESPA1, LRP5, MPPED1, UBE2O, MYT1L, EPN1, PATZ1, LTF, ARSD, RHBDD3, GRM5, CFAP410, ADIPOR1, PARD6A, LOC79999, PYHIN1, BAG6, SDK2,
THOC1, CSNK1E, EMX1, DTX2P1-UPK3BP1-PMS2P11, ZNF460, DLX5, TBX2, DRD1, INVS, ACR, MAPK4, EVI5, SLC6A5, HS2ST1, MATK, EFNB1, PPARA, RNF32, BEND5, LOC100131510, ZNF484, EVX1, KLHL4, UFD1, HIPK2,
SMG7-AS1, GRM4, PCNP, RNF122, ARMCX4, LOC389906, AADAC, PEX16, STIM1, DBH, RBMY2FP, MGAT3, RCE1, EXOC2, ARHGAP1, CIITA, UGGT2, OR7E87P, WT1-AS, C10orf95, H4C2, KNOP1, ZNF771, PCBD1, OR7E24,
SHBG, LRAT, SNX29, HINFP, TRPV4, CARD9, CES1, FSCN2, NBR2, VGF, WNT7A, LMAN1L, LOC100131532, CEACAM4, SLC25A31, GFRA3, CUL4A, LTA, UTP25, UCKL1, NXPH4, ELAVL3, SRRM2, LOC339290, HLA-A,
ZNF324B, HES2, SLC4A10, TSPOAP1, UCP1, VDAC1, EXTL1, PAPOLB, ST8SIA5, ABCD1, CYLC1, SNTB2, INPP4A, OR3A3, IFNA17, KDM4C, FABP1, PCDHA6, SFRP5, PDE12, ZNF407, CPSF1, SLIT1, RBM39, IL3RA,
TOR3A, IL5RA, POU6F1, PPIL6, ETV6, ESR1, PCYT1B, TNFSF15, HIF3A, ALAD, GRIA1, GPT, ZNF613, CCDC82, TXNL4B, CACNA1I, AMH, DTNA, GRK1, GABRR1, ACP1, MYL7, IBA57, GPR25, GRIK4,
GALNT8, MICAL2, ACKR5, MYBPC3, TEF, TNFSF11, HNRNPA3P1, SPICE1, TNS4, IMPG2, RBBP9, SARDH, CPSF4, SLC66A1, MC2R, ABCB11, CAPN10, TEKT2, UGT2B4, RPL6, TNP2, OR2W1, TSHZ2, GDF2, CPN2,
MIR600HG, POLR3B, TTC38, ATXN10, DCAF6, TXLNG, CORT, UBE4B, ARMC1, PLAC4, HNRNPA1, TRMT2A, RAB6A, CCIN, AARS1, CCDC70, WHRN, MAST3, NECTIN1, DTNB, ERC2-IT1, PTTG2, FAM13C, WNT11, RAPSN,
CFAP46, ACTA2, TULP1, PPP2R1B, IRF4, NIF3L1, PIP5K1A, GPR162, HCG4, ADAM2, RNF41, GP1BB, IFNA8, ZNF550, CERNA1, THPO, CDH15, TINF2, DLX6, OR2H2, SLC12A5, MSH4, TCOF1, LPAR4, BBS9,
CCZ1B, MCRS1, SEMA7A, NEUROD2, ZNF446, NPPC, HRC, ZNF205, CNOT4, SNHG20, TOMM40, PFKFB1, VWA1, CCDC69, PIGL, DELEC1, RPS6KA5, DLGAP1, ZFP2, MLNR, NEU2, TCF3, AGAP2, DFFB, UNC5B,
LOC100506571, GDF15, FBXL6, ZCCHC8, SMUG1, MTX2, INS, FLAD1, PSG3, SHH, LGI2, CREBBP, WRNIP1, PTK7, ZNF500, SLC1A6, MEF2D, KCNQ4, NME8, KLF3, PLCB1, RNF138, WNT1, TEX12, NUDT3,
PDE6B, EIF4A2, IFT38, CD180, KAT8, VAX2, TNFSF18, PTGS2, ATAD5, NOX3, HTR7P1, AMELX, ATXN2, OR7E19P, MTOR, TNMD, PITX3, SPATA1, GGTLC2, NGLY1, SIRT5, CORO1B, LTB4R2, HCRTR1, NFKBIL1

Down-regulated or lower (300):
ACADL, ACTMAP, ANAPC13, ANKHD1, ANXA13, APEH, API5, AQP2, ARAF, ARFGAP1, ARHGEF5, ARPC5L, ARR3, ASB6, ASL, ATF7, BAIAP2L2, BBS7, BEX3, BORCS8, CASR, CCND1, CD1A, CDC25A, CDK5RAP2,
CENPA, CEP170B, CIRBP, CLK3, CMTR1, COLGALT1, COQ3, COX8A, CSE1L, CSTF1, CSTF2, CUL4B, CYB561, DENND4B, DERL2, DGKE, DHRS1, DHX30, DLGAP4, DNAH2, DNAJC6, DPF2, DR1, DUSP8, EDC4,
EIF2AK2, EIF3J, ELAVL2, ELF4, ELK3, ELOVL1, ENOSF1, ENTREP3, EPCAM, EPPK1, EXOG, FAAP100, FAM184A, FASTK, FBXL4, FBXL8, FFAR2, FGL1, FHIP2B, FOXO3, FOXRED2, FPR2, FURIN, FXYD5, GABRR2,
GEMIN2, GGT1, GJB3, GLRA1, GLS, GPATCH4, GPKOW, GPN1, GPR31, GPRIN2, GTF2E2, H2BC3, H4C5, HAP1, HCRT, HERC4, HERC6, HNRNPH1, HNRNPM, HPSE2, HTR1F, HUS1, IDI2-AS1, IGFBP4, IGFBP6,
IKBKG, IL10RB, IL17RC, IL36RN, IMPA2, IP6K1, IRF1, IRF3, IST1, ITGAE, ITGBL1, JPT2, KBTBD4, KCNJ14, KCNK15, KCTD9, KDM7A, KLHDC10, KLHL25, KLK7, KPNA3, KPNA4, KRT34, KRT38, KRT75,
LBR, LCAT, LEPR, LGALS1, LGALS9, LILRA2, LIMD1, LTB4R, LYRM2, MAP2K5, MAP4K2, MBL1P, MED28, MED8, METTL13, MFHAS1, MGAT1, MIS12, MKI67, MRM2, MRPL39, MRPL44, MTF1, MTPAP, MYO1C,
N4BP1, NCAPG2, NCOA3, NDUFS7, NEDD8, NLE1, NOD2, NOP16, NPR3, NR2F1, NSF, NSFL1C, NUP62, NUP98, NXPE3, OCRL, OGFOD1, OR10C1, ORC5, P3H1, PAPOLG, PDCD2, PDE1A, PDS5B, PFN1,
PGPEP1, PHLDA2, PIK3CG, PIP5K1C, PITX1, PKP3, PLD2, PLD3, POF1B, POLR2B, POLR2J, PPIB, PPP1R13L, PPP2R2D, PRKAR2A, PRRX2, PSD4, PSMB6, PSMD2, PSME1, PTK6, PTPN6, PXMP2, QSER1, QTGAL,
RAB11FIP2, RAD51C, RAN, RBM19, RBM22, RBM5, REEP4, RIF1, RIPOR1, RNF114, RNF24, RPL23AP32, RPL37, RPL3L, RPS12, RPS3, RPS4Y1, RRP8, S100A4, SACM1L, SCFD1, SCNN1G, SEC22A, SEC24C, SEC61B,
SEMA4F, SENP3, SETBP1, SFMBT1, SFT2D2, SFTPA2, SGSH, SKAP2, SLC13A4, SLC25A24, SLC25A44, SLC29A3, SLC30A5, SLC33A1, SLC5A5, SMAD6, SMAGP, SMG8, SNAPC3, SNRNP40, SNRPB2, SNRPE, SOCS3, SP2, SRRM1,
STAG2, STK25, STX16, SUCLG2, SUN1, SYDE1, SYNCRIP, TBC1D5, TBX4, TCERG1, TFE3, TGM3, THEM6, TJP1, TK2, TLR6, TMBIM4, TMED5, TMEM238L, TMF1, TMPRSS5, TNKS, TRDMT1, TSR1, TTI2,
TUBGCP4, TXNDC15, TYMS, URM1, UTP18, VSIG10, VWA7, WAPL, WDCP, WDR44, WDR76, WDR77, WNT16, WTAP, YY1AP1, ZBP1, ZBTB24, ZMIZ1, ZNF174, ZNF200, ZNF274, ZNF337, ZNF783, ZNF8, ZZEF1

Gene set: GPR110 knockdown 96h HEPG2
